Gene set: HMMR
Organism: Homo sapiens
Source: Harmonizome dataset CM4AI KOLF21J CRISPRi Gene Perturbation Atlas
Set type: gene perturbation
Association: gene-gene perturbation associations by differential expression of gene A following perturbation of gene B
Measurement: gene expression by RNA-seq
hyaluronan-mediated motility receptor (RHAMM). The protein encoded by this gene is involved in cell motility. It is expressed in breast tissue and together with other proteins, it forms a complex with BRCA1 and BRCA2, thus is potentially associated with higher risk of breast cancer. Alternatively spliced transcript variants encoding different isoforms have been noted for this gene. [provided by RefSeq, Dec 2008] (NCBI Entrez Gene Database, 3161)

Increased expression (279):
LURAP1L NDST4 BTLA WNT3A IPCEF1 PGBDF HYAL3 PCDHGB3 PROB1 LRRC55 SLC16A8 CEP295NL MANSC4 OR2A42 CABP4 CD96 PDE6C NKAPL CEMP1 OR52H1 IZUMO3 HEATR9 BSND BTN1A1 MC4R
CYTIP SLC16A11 LILRB3 ASB12 OLFM4 LRSAM1 GNRHR NCCRP1 CRYGB HYPK GALR3 HLA-DPA1 KLLN CHRNB3 MPP4 ABCA4 KIAA1755 C8orf74 F2 TUBB8 OPRL1 C19orf67 HAUS7 SPRR1B AVPR2
ABCG5 RPL3L TDRD9 LCN10 SMIM5 ACVRL1 STAP1 ELF4 SPMIP9 ALX4 C9orf43 CSGALNACT1 PROX2 PROZ DOK2 TBX10 ARL14EPL GATA3 LTB TMEM119 STARD6 BGN OTOF LOC124904542 H4C12
TMEM238L SMIM31 TMEM225B CFAP206 RTL5 PLAAT4 CPHXL2 TEDC1 PPP1R2B TMOD4 ZNF460 VCX3B CNTFR IZUMO4 ATP13A4 OR2A7 ERAS LRTM3 SCARA5 MCEMP1 PIGZ SRL XPNPEP2 SIX1 COX4I2
CLDN2 PTGDR2 SBSN CLDN22 GJD2 TBX5 GZMK GDF15 BHLHA9 CCDC92 NPIPB9 AMHR2 CKM MAG HLF DGKB PHC2 BTNL9 ARR3 CXCR4 UGT2B15 KLHL41 EMX2 TDRD15 HKDC1
SH2D4B PAGE4 CBX8 MAMLD1 FAM209A KCNS1 MAMDC4 NPPA ENDOU CCDC152 ZNF132 RAD21L1 SLC14A1 OR56A1 GP5 CEBPA CDC20B RAD51AP2 EFCAB9 HCRT LMOD2 P2RY13 MUC17 NTN3 NT5C1A
GPR61 IGLL1 AKR7A3 CCNI2 GSC2 NYX GFY TSPAN16 POU4F1 LMX1B LMX1A AGAP2 RBM24 KCNN4 VWA7 COL17A1 CNGB3 ZCCHC12 SIAH3 C8orf89 TEX11 ZNF843 KLK3 SAMD5 RIPPLY2
CRYBA4 RAD9B PRRX1 PLGLB2 MAGEB17 ASCL1 ZPLD1 IL17D GLYAT LANCL3 ZMYND15 PRAM1 GRIK5 NRGN OR5A1 FGF5 GALNT15 C17orf107 CD8A RNF222 PRAP1 ARGFX TGM7 HEPN1 CARD9
MADCAM1 ACKR3 MYNN CLDN4 ZNF638 GNAO1 MAST1 CDHR3 CARD6 HAS1 PCSK1 ZNF536 SLC43A3 SH3BP2 NME4 SMPDL3A VCL SEMA4F ERICH6 LRRC63 C1orf116 CDC42EP2 TRMU SERTM1 STON1
HTR7 RAB3D EPN2 RHOA HIP1R PTGR2 FAM91A1 STON2 NAALADL2 COPS7A ARHGEF40 H2AC12 SCP2 TTC39C AHR JMJD8 MAN2B1 MRPL39 MMP25 CLSTN2 NOP56 TRIM13 MAPK4 CLDN7 CNTN1
UCMA PARP8 CD247 CARD14 SPTB CIROZ CA4 CDNF GLIS1 UBR1 FPGT OAF FBLN5 BMP1 ABI3BP STAC3 CERCAM COX15 SUMO1 ZNF724 NECAP2 B4GALT4 TMEM150A HYAL2 STOX2
REEP3 FAM151B COMMD5 RBM7

Decreased expression (113):
TMEM82, USP27X, SFN, JPH2, MITF, C5orf63, SPAM1, ENPP6, LRRC32, FOXP2, HMMR, AFG2B, MGARP, TFR2, IFI6, CYP27B1, GDNF, DNAH2, NKD2, IQCJ, PRSS35, SLA2, PSPN, ADORA2A, ZFP3,
ZIC4, C2CD4D, ORM2, LOC114841035, KLF8, UBE2L5, TMEM272, MYT1L, TUBA8, FAM222A, DCLK2, SWI5, ATP5MC1, TTC6, MAP4K1, PWWP2B, CLNS1A, POM121L2, PRRG2, CDH9, EYS, FERMT1, TIMM50, DCTN4, DENND4A,
CCDC157, MRPL16, SCRN3, CD200, PIK3R5, CCL2, TDRD7, CRLF2, RGN, CHCHD7, DYNC2H1, PPP4C, NR2C2, UBXN2B, SH2B3, TRNAU1AP, CCNC, UTP6, MXRA5, RNF214, NAA80, PRRG3, TMEM250, TPH2, SMIM24,
RRP8, MOCOS, APELA, STAM2, PLXNA2, STX12, NPTX1, HAVCR2, RNF168, PLAAT5, EVI2B, PNPLA5, PRR19, FZD8, CDX4, CHST14, SCN5A, DNAJC5, BRIP1, SART3, TASOR2, LURAP1, CDON, ANKRD36, DHRSX,
SLC24A1, EBP, PLK4, DENND5A, POGK, CALR, ADGRA3, SRXN1, MARCHF7, UBE2E3, PRNP, RAD18, SNURF
